Gene list: BRD-K74710236_-666_MCF7_6.0_h_10.0_um
Species: Homo sapiens
Database: Harmonizome dataset LINCS L1000 CMAP Signatures of Differentially Expressed Genes for Small Molecules
Set type: small molecule perturbation
Association: gene-small molecule associations by differential expression of gene following small molecule perturbation
Measurement: gene expression by L1000 assay

Increased expression (78):
BTG2, HK2, ENO2, MT1X, P4HA1, FAS, 1060P11.3, TOX3, GLUL, COL11A1, SLC2A1, PPP1R3C, CKB, STC1, CDKN1A, KLF10, FAM162A, GADD45B, YPEL5, ATF3, RARRES2, ADM, ALDOC, NDRG1, FLG,
GBE1, TSC22D3, SLC2A3, PFKFB3, SLC6A8, LY96, QPCT, SPAG4, FOSL1, KDM3A, NARF, PNMA2, ENO1, VLDLR, PGM1, PDK1, TNIP1, EGLN3, PRUNE2, DKK3, NREP, NFIL3, VEGFA, CCNG2, COXFA4L2,
RAB38, BNIP3L, GADD45A, P4HA2, MAFF, BHLHE40, SLC16A3, CDC42EP3, MXI1, LGALS8, SGK1, PLOD2, PGK1, BNIP3, TXNIP, ZNF12, ISG20, FOS, HILPDA, SLC1A1, DPYSL2, DDIT4, MICAL2, CHAC1, FSD1,
TMEM45A, KDM4B, RIOK3

Decreased expression (38):
- AQP3 (aquaporin 3 (Gill blood group))
- ARFIP2 (ARF interacting protein 2)
- ATF5 (activating transcription factor 5)
- AURKA (aurora kinase A)
- CCNA2 (cyclin A2)
- CCNF (cyclin F)
- CDC25B (cell division cycle 25B)
- CDCA3 (cell division cycle associated 3)
- CENPA (centromere protein A)
- COL3A1 (collagen type III alpha 1 chain)
- CYP1B1 (cytochrome P450 family 1 subfamily B member 1)
- DDX39A (DExD-box helicase 39A)
- DEPDC1 (DEP domain containing 1)
- FABP5 (fatty acid binding protein 5)
- GATA3 (GATA binding protein 3)
- GTSE1 (G2 and S-phase expressed 1)
- HSP90AA1 (heat shock protein 90 alpha family class A member 1)
- HSPA1A (heat shock protein family A (Hsp70) member 1A)
- HSPD1 (heat shock protein family D (Hsp60) member 1)
- KIF14 (kinesin family member 14)
- KIF20A (kinesin family member 20A)
- KRT7 (keratin 7)
- LTF (lactotransferrin)
- MAFB (MAF bZIP transcription factor B)
- MARCKS (myristoylated alanine rich protein kinase C substrate)
- MCM10 (minichromosome maintenance 10 replication initiation factor)
- MRPS12 (mitochondrial ribosomal protein S12)
- PLK1 (polo like kinase 1)
- PODXL (podocalyxin like)
- POSTN (periostin)
- PRMT1 (protein arginine methyltransferase 1)
- TACSTD2 (tumor associated calcium signal transducer 2)
- TARP (TCR gamma alternate reading frame protein)
- TGFB1 (transforming growth factor beta 1)
- TOP2A (DNA topoisomerase II alpha)
- TPX2 (TPX2 microtubule nucleation factor)
- UBE2C (ubiquitin conjugating enzyme E2 C)
- UQCRFS1 (ubiquinol-cytochrome c reductase, Rieske iron-sulfur polypeptide 1)
